# BRD-K82102352

Organism: Homo sapiens
Source: Harmonizome dataset LINCS L1000 CMAP Chemical Perturbation Consensus Signatures
Set type: small molecule perturbation
Association: gene-small molecule associations by differential expression of gene following small molecule perturbation
Measurement: gene expression by L1000 assay

Increased expression (253):
KHSRP, CEBPD, MACROH2A1, CLDN7, ELL, PTPRM, TPP2, CFAP298, DHX35, VAV1, HMGXB3, PLA2G7, PDE8B, DGCR11, CCL18, CHST11, MNX1, DTX3, DCTD, GIGYF2, RIPK4, DNAL4, EVL, RAB25, PPWD1,
TTLL4, ATP2C1, AMBRA1, MYO7A, CPN1, TZMP1, SERPINB2, MCM10, ZNF281, CLXN, PLA2G2D, CR1, TYRO3, MAPK14, MSL1, CSDE1, TNC, DHX32, SRF, DPP6, HDHD5, CHD1L, TMCO6, DRD5, RGS10,
LRRC23, LARP4B, ATP1B1, DHRS9, FAM153A, LRRFIP1, DMXL2, TSHR, RAC2, LUC7L2, TREH, AJAP1, ANP32A, WAC, CSF2RB, SLC8A2, LYST, GCNT1, GPNMB, NPHP4, GDF9, CBX6, FLI1, NDUFS3, MAGOH,
IL33, TNRC6B, KRT81, RAD23A, IL12RB2, BTF3P11, SCAMP5, PALLD, IQCB1, SEMA4A, GNB5, TSPOAP1, SLC37A1, LRRN2, MALT1, BRD1, EYA3, NDUFB4, POSTN, SMC4, PPP1R10, WDR55, SNU13, RRAGA, GLIPR1,
GALT, ELF1, SLC1A1, MAGEA8, RPS20, AAMP, SRRM2, NECAP2, TFDP1, RPP38, ALDH3B1, MLXIP, POTEKP, MAN1A2, KCNJ6, CSPP1, FARP1, SAXO6, RIPPLY3, UIMC1, JAK2, IL4R, NFX1, TMEM43, ZHX3,
NUP205, CHST4, RAB3GAP2, DGKG, U2AF1, KCNJ16, SEPHS1, CENPM, MAST2, RGS13, NAA11, NAXD, IRF8, GNB3, GGA1, TNPO3, KCTD5, NAGLU, RNF146, GTPBP4, GSAP, GLYR1, HMGN1, SRRM1, DNAI1,
CD1E, SLC9A5, BMP7, PCCB, EML2, SPINT2, OTUB1, RBX1, TM9SF2, TRIM17, PMM1, SRCAP, ALX1, MOK, SIRAL2, PRDX3, DOCK3, CD1A, RPL3, MORN1, WASF2, SNRNP40, THOC2, GFRA4, MYB,
IGFBP3, ATP5F1D, ZNF106, CLDN4, PLCH1, OTOF, SIRT6, HACD1, DIDO1, TGDS, ASMT, CBLIF, CAB39, ZNF280A, PGM1, SPHK2, FAM149A, LPXN, KLC2, USP25, NALF2, TREML2, ATAD2B, USP24, GPRIN2,
INA, LNPEP, RBM47, MUS81, PLAA, FAIM, SNRPF, HIPK2, IDH2, AGK, GALNT3, NLRP2, PRCP, UCP1, HEBP2, AHCY, RSU1, FIRRM, PANK4, ASIC2, MXD1, UPF2, HIRA, TJP1, ASPH,
RFX3, STX16, ADAMDEC1, ZNF814, AQR, AICDA, TNFAIP8, KLHL21, ACP5, INPPL1, SRP14, DNAJC1, MYH9, USP13, GGTLC2, EIF3D, TUT4, FOCAD, CRYBG2, GABRP, ATP4B, AP3B1, NDUFS4, POLR1C, HSPB1,
RPL5, ARHGEF38, RPL8

Decreased expression (245):
MAPK13 SHB LAMA3 TBXA2R IL13RA2 PDCL TANC2 EDNRA SCRN3 GALNT6 WWP1 HP ASTN2 EBF2 CASP6 DENR SAR1A MATN3 MTERF3 TRH VPS26A IL20RA DCAF4 ABCB4 METTL2B
EBNA1BP2 FKTN YIPF4 DSE RAB8A KLK11 DHRS7 PNPLA4 ADAMTS3 SYNJ2BP MCUR1 GOLGA2P5 CEP295 FZD1 PPEF1 EPYC ZNF410 NCALD TUBB2B PAEP GAL3ST4 CXCL14 PIWIL2 MTRR KLHL28
PTDSS1 SLC25A16 INSL3 ZNF112 USP7 MAB21L1 GTF2H3 COX7A1 SPAST HHAT ZNF468 FOXN3 PANX1 NPIPB3 H2AP HRC STXBP2 TGFB3 UFM1 HSDL2 CEP112 LAMA2 SSPN ATF2 CTTN
CXCR4 EPB41L4A OLFML1 TMEM140 LRCH1 KLK12 ADAM17 ZNF721 BCAP31 HFE KHDRBS3 CLDN11 ZNF606 SGPL1 MYCT1 ZNF623 SAP30L AGL RAB40AL TAOK1 FZD5 HIF1AN SLC4A8 ACSF2 PMCH
GOLT1B SLC44A1 TLR3 RDH14 NHS NAA16 MMRN2 LYPD1 SULT2A1 SIX1 CCDC93 NEU2 RAB33B TMEFF1 CPNE3 SORL1 FMR1 BICD1 HYAL4 NDUFS6 WBP4 ADRB2 KCNMB4 RB1 MAP3K13
SOWAHC COLGALT1 ARAF TMEM50A TERF1 ANOS1 WNT11 SLC4A7 HSD17B7 COX16 TRPV1 ARL15 IFNAR2 FKBP1B ASPSCR1 LYPD3 PRPF4 SERPINA5 LPAR1 RAB17 MOCS1 SLC8B1 MAGED2 ADAP2 ECM2
NOX4 TNFSF14 MLH3 ZNF329 LRRC20 ATP6V1B1 LACTB2 ZNF586 GPC3 PIN1P1 ITIH5 GLT8D2 PEG10 PSPH JADE3 COL21A1 PRR4 PGRMC1 DBF4B AVIL G3BP1 SH3PXD2A PAIP1 ATP8B1 HOXD1
CRIP2 DACT1 ANO10 ELAPOR1 DBH FABP4 ZFP2 BTBD18 DNAJC22 PRPF40A PROX1 EIF4E THAP10 NPY2R LRRC8E SLC48A1 KDM4D TSPAN9 DCAF16 APOLD1 VSIG10 CBR3 UPP1 CA5B NEUROD4
DNAJB14 FERMT1 ASPA SULT1C2 CDO1 TMEM74B CAV2 PTHLH CLOCK GPC4 LIFR ALDH7A1 ANGEL2 ZNF587 NUDT15 KLK14 MAGT1 PJA1 TRAPPC8 TNIP2 PTBP2 ATP7A ADAMTSL2 SGCE BNIP3L
MBTD1 GHR SLC17A4 TMEM35A RIMS2 TEX264 HECW1 PI3 RCBTB1 NACAD TMED2 PGK1 MTSS1 BAZ2A SLC5A1 PDPN HSPA4L PHAF1 TMUB2 ACVRL1
